# CAY-10470

Organism: Homo sapiens
Source: Enrichr library LINCS L1000 Chem Pert Consensus Sigs
Set type: genes differentially expressed after treatment with a drug or compound
Resource: https://maayanlab.cloud/sigcom-lincs/#/Download

Up-regulated or higher (239):
ABCC4 ABLIM1 ACAT2 ACLY ADRB2 AGR2 AMDHD2 AMMECR1 ANXA3 APOD AREG ARHGEF2 ARMCX1 ARMCX2 ASCL1 ASNS ASS1 ATP2A2 ATP2B4 BANK1 BASP1 BCL11A BCL2 BDKRB1 BEX1
BEX3 BEX4 BMP2 CACNA1A CACNA2D2 CAPG CBS CCL20 CD19 CD22 CD52 CD79A CD79B CDH1 CDK14 CEACAM5 CEACAM6 CEBPG CEMIP CFB CHAC1 CHST15 CKAP4 CLCN3 CLDN3
CLDN4 CLGN CNIH3 COL9A2 CPE CTSK CX3CR1 CXCL1 CXCL14 CXCL2 CXCL3 CYP1B1 CYP51A1 DDAH2 DDIT3 DDIT4 DHCR24 DHCR7 DHRS9 DIPK1A DMBT1 DNAJC12 EBP ECM1 EGFL6
EIF1AY EIF3F EIF4EBP1 ELK3 ELOVL5 ELOVL6 ENO3 EPCAM ETS2 F3 FADS1 FADS2 FASN FCMR FDFT1 FDPS FKBP11 FST FXYD3 G0S2 G6PD GALNT7 GAS6 GDF15 GFOD1
GJA1 GMDS GNAS GPC3 GREM1 HACD1 HERPUD1 HMGCR HMGCS1 HSD17B12 HSPA13 HSPA6 IDI1 IGFBP5 IL6 INSIG1 INSM1 IRS1 IRS2 ISG20 JCHAIN KDM5D KLK12 KRT20 LARP6
LDLR LDOC1 LEF1 LOX LRIG1 LSS LTA4H LTB LTF LUM LXN MAGED2 MAP7 MARCKS MB MLPH MMP1 MMP3 MS4A1 MSMB MSMO1 MT1E MTHFD2 MYBPC1 NARS2
NAV2 NEBL NPY NPY1R NSDHL NT5E NUPR1 PAX5 PCCA PCK2 PCSK1 PDE4DIP PDZRN3 PEG10 PFKM PHGDH PHLDA2 PITX1 PKP2 PLAT PLBD1 PLPP3 POSTN POU2AF1 PRSS3
PTP4A3 PTX3 PYCARD PYCR1 RELB RET RETREG1 RFTN1 RNF43 RNH1 ROBO1 RPS4Y1 RUBCNL S100A14 SC5D SCD SCG5 SCUBE2 SEL1L3 SERPINA1 SERPINA3 SERPINE2 SFTPA2 SGCE SHMT2
SLC2A10 SLC2A6 SLC38A1 SLC3A2 SLC75A1 SLC7A1 SLC7A11 SMAGP SOD2 SQLE STC1 STC2 STEAP1 STK39 TACSTD2 TBC1D9 TCIM TCL1A TFF1 TFF3 TFPI THBS1 TM7SF2 TMEM97 TMT1A
TNFAIP6 TNNT1 TRAF5 TRIB3 TSC22D3 TSPAN1 TSPAN8 TSPYL5 TUBB2B VEGFA VEGFC WLS XBP1 ZNF91

Down-regulated or lower (247):
NR2F6, JMJD6, ZNF45, ANXA1, FDXR, ISG15, SIRT3, ETF1, CLU, AHR, CFH, NLGN4X, KIF20A, AGRN, TPM4, F2R, CD14, IQGAP2, TXN, HCLS1, RNF128, DTL, BPGM, LY6D, HOMER1,
MELK, TGFBR2, MDFIC, ORM1, GABARAPL1, ARFGEF2, CCNB1, PRKX, CLP1, ALDH1A1, CCP110, LAP3, TIMM17A, MKNK1, DLX2, IARS2, CDK6, NACC2, GOLGA8A, PRKCA, PLTP, GNPTAB, IGSF3, DUSP2, CD44,
CD69, TYMS, IL2RB, ZNF551, PCSK5, CLEC2B, PLLP, NCOA6, CUX1, RRM2, GTF2A2, ARHGEF3, EPHX1, EPHA3, TNFSF10, CCL8, CPOX, RGS2, LYPLA1, RHOB, MTAP, IFI27, C1QA, CDC25A, MAGEA3,
RNF11, PDP1, HERC5, NDP, GPR137B, S100A10, GATA2, PNMA1, DSE, ANGPT1, GDE1, SPOP, TEX10, MTMR6, CLDN10, HSD17B2, MAGEA6, CXCL13, DDX3X, NPTX2, FBXO9, BST2, TIGAR, HNRNPA0, FOSB,
AIM2, STEAP3, PGAM1, PCNA, FZD6, E2F2, CXCL10, EGLN3, CCN3, FAM13B, KIF14, GNA11, RADX, PON2, TLR4, FASTKD5, DMD, ELP1, HDAC1, FAM3C, HMGN3, AKAP8, VSIG4, VTCN1, TOPORS,
ABCG2, SIGLEC1, AKR7A2, SFPQ, ALOX5AP, ATP5PF, ZNF124, LTBP3, REEP5, ISCA1, C1QB, DSTN, TCAF1, RNF6, MED17, CP, ANO1, CPSF6, YTHDF2, CHD4, ATP5MC3, PERP, TXNL4B, PTGER4, DEFB1,
VWA1, IFI44L, LY6E, SRC, BTBD3, JUNB, BTG3, GTPBP8, TTR, ME2, SNX10, KDM6A, AOPEP, HELLS, ZNF394, RBM47, F13A1, KIF3A, GLDC, MARCO, ZNF512B, PRL, KRT23, HOXB7, TMEM14A,
MCOLN1, TLE4, GRAMD1C, RNF38, SELENOW, TOB1, SKP1, CITED2, SDHC, BCLAF1, MAOB, SUB1, SUPV3L1, PIK3R1, LSM5, GPI, ADA, PMM2, SMC1A, CADM1, AMIGO2, GTSE1, SERPING1, MUC16, JPT1,
TWF1, DAPK1, PMPCA, NOSIP, ELANE, FOXC1, AKAP7, PPP2R5E, CRYBG3, GSTA1, BAD, RXRA, EFHD1, SFRP4, NID1, CDH2, MFAP3L, TLE1, SLC30A1, CD163, MAGEA12, CLEC5A, FGFR3, KRT7, SAP30,
FAM53C, NDRG1, VCP, BRD3OS, ADH5, ATXN1, CCT3, ADAR, VAMP5, ANKRD10, PLS3, LAPTM4B, MSANTD2, EIF1AX, APOL1, IP6K2, PMP22, IFT25, IFI44, SLC26A2, MYCBP, NLRP2
